Organism: Homo sapiens
Source: Enrichr library LINCS L1000 Chem Pert
Set type: genes differentially expressed after treatment with a drug or compound
Resource: https://clue.io/

Up-regulated or higher (98):
- ABHD2 (abhydrolase domain containing 2, acylglycerol lipase)
- ABI2 (abl interactor 2)
- ADA (adenosine deaminase)
- ADAP1 (ArfGAP with dual PH domains 1)
- ADH5 (alcohol dehydrogenase 5 (class III), chi polypeptide)
- ADRA1A (adrenoceptor alpha 1A)
- ADRA2A (adrenoceptor alpha 2A)
- ADRA2B (adrenoceptor alpha 2B)
- AGPAT5 (1-acylglycerol-3-phosphate O-acyltransferase 5)
- AKAP13 (A-kinase anchoring protein 13)
- ALDH1A3 (aldehyde dehydrogenase 1 family member A3)
- AMDHD2 (amidohydrolase domain containing 2)
- ANP32A (acidic nuclear phosphoprotein 32 family member A)
- APOBEC3A (apolipoprotein B mRNA editing enzyme catalytic subunit 3A)
- APOBEC3B (apolipoprotein B mRNA editing enzyme catalytic subunit 3B)
- APOE (apolipoprotein E)
- ARFIP1 (ARF interacting protein 1)
- ARID5B (AT-rich interaction domain 5B)
- ARPC2 (actin related protein 2/3 complex subunit 2)
- ASB4 (ankyrin repeat and SOCS box containing 4)
- ATP2B1 (ATPase plasma membrane Ca2+ transporting 1)
- ATP8A1 (ATPase phospholipid transporting 8A1)
- AURKA (aurora kinase A)
- BCL6 (BCL6 transcription repressor)
- BTBD2 (BTB domain containing 2)
- BUB1 (BUB1 mitotic checkpoint serine/threonine kinase)
- C11orf71 (chromosome 11 open reading frame 71)
- CACNG5 (calcium voltage-gated channel auxiliary subunit gamma 5)
- CALCB (calcitonin related polypeptide beta)
- CALU (calumenin)
- CASP6 (caspase 6)
- CCDC144A (coiled-coil domain containing 144A)
- CCDC59 (coiled-coil domain containing 59)
- CCHCR1 (coiled-coil alpha-helical rod protein 1)
- CCNB2 (cyclin B2)
- CD58 (CD58 molecule)
- CDH2 (cadherin 2)
- CDK5R1 (cyclin dependent kinase 5 regulatory subunit 1)
- CFLAR (CASP8 and FADD like apoptosis regulator)
- CHD9 (chromodomain helicase DNA binding protein 9)
- COPZ2 (coat protein complex I subunit zeta 2)
- CORO1A (coronin 1A)
- CREBBP (CREB binding lysine acetyltransferase)
- CUL5 (cullin 5)
- CXCR3 (C-X-C motif chemokine receptor 3)
- CYP1A2 (cytochrome P450 family 1 subfamily A member 2)
- DCAF6 (DDB1 and CUL4 associated factor 6)
- DLGAP4 (DLG associated protein 4)
- DNASE2 (deoxyribonuclease 2, lysosomal)
- DPH2 (diphthamide biosynthesis 2)
- EGOT (eosinophil granule ontogeny transcript)
- EIF3A (eukaryotic translation initiation factor 3 subunit A)
- ETF1 (eukaryotic translation termination factor 1)
- FBXL12 (F-box and leucine rich repeat protein 12)
- FBXL6 (F-box and leucine rich repeat protein 6)
- FRZB (frizzled related protein)
- GLUL (glutamate-ammonia ligase)
- GPD2 (glycerol-3-phosphate dehydrogenase 2)
- GSTZ1 (glutathione S-transferase zeta 1)
- GYPA (glycophorin A (MNS blood group))
- HHEX (hematopoietically expressed homeobox)
- HNRNPA3 (heterogeneous nuclear ribonucleoprotein A3)
- HS3ST3A1 (heparan sulfate-glucosamine 3-sulfotransferase 3A1)
- IGFBP1 (insulin like growth factor binding protein 1)
- IGKC (immunoglobulin kappa constant)
- IKZF4 (IKAROS family zinc finger 4)
- IL16 (interleukin 16)
- IL21R (interleukin 21 receptor)
- ITGA5 (integrin subunit alpha 5)
- LAP3 (leucine aminopeptidase 3)
- LGI1 (leucine rich glioma inactivated 1)
- LILRB3 (leukocyte immunoglobulin like receptor B3)
- LINC01565 (long independently transcribed non-coding RNA 1565)
- LOC100287387 (uncharacterized LOC100287387)
- LOX (lysyl oxidase)
- NOL3 (nucleolar protein 3)
- NPHP4 (nephrocystin 4)
- NTRK2 (neurotrophic receptor tyrosine kinase 2)
- OR10J1 (olfactory receptor family 10 subfamily J member 1)
- PLS1 (plastin 1)
- PRCP (prolylcarboxypeptidase)
- PRDX1 (peroxiredoxin 1)
- RASGRF1 (Ras protein specific guanine nucleotide releasing factor 1)
- RRN3 (RNA polymerase I transcription factor RRN3)
- SIRT3 (sirtuin 3)
- SLC5A6 (solute carrier family 5 member 6)
- SORBS3 (sorbin and SH3 domain containing 3)
- TCF12 (transcription factor 12)
- TCTA (T cell leukemia translocation altered)
- TIPARP (TCDD inducible poly(ADP-ribose) polymerase)
- TMEM258 (transmembrane protein 258)
- TNK2 (tyrosine kinase non receptor 2)
- TRIM13 (tripartite motif containing 13)
- USP14 (ubiquitin specific peptidase 14)
- VPS26C (VPS26 endosomal protein sorting factor C)
- ZNF451 (zinc finger protein 451)
- ZNF586 (zinc finger protein 586)
- ZNF813 (zinc finger protein 813)

Down-regulated or lower (117):
ABCA5, ABCA6, ABHD5, ABHD6, ACOT13, ACSF2, ADGRE3, AGPAT1, AGPAT3, AGPAT4, AKIRIN2-AS1, AKT1, ALDH7A1, ALOX12, ALOX12B, ALX3, AMBRA1, AMD1, AMH, ANKRA2, ANKRD27, ANKRD49, AP4S1, APAF1, ARHGAP26,
ARIH2, ARL1, ASAH1, ASB1, ASPHD1, ATP2C1, ATP6V1D, BCAT1, BIN1, BTD, BTN3A3, CAMK2G, CAP2, CARMIL1, CD320, CD47, CDC16, CDH4, CDKN2D, CETN1, CHRNA4, CILP, CMAS, COX7A2, CREB1,
CTNNA1, DBN1, DCAKD, DCUN1D4, DHRS9, DTX2, DYRK1B, EDEM1, EED, EHBP1, EIF4EBP1, ELF5, ELMO1, F7, FAM149B1, FDFT1, FERMT2, FGF18, FOLH1, FUBP1, GABRG2, GDPD5, GFI1B, GNB3, GNPDA1,
GOLGA2, GP9, GPD2, GPX7, H2AC4, H2AC8, HDC, HNRNPC, IGHA1, IKBKE, IL6ST, JMJD6, KAT8, LAGE3, LINC00574, LLPH, LSM14A, MTCL1, MVB12B, NOS3, NR3C1, P2RY14, PAFAH1B3, PDS5A, PROS1,
PRPF18, PSME2, RAC2, RBCK1, RPL39L, SH3BP5, SNCA, SNHG20, SULT1E1, TFDP1, TGFBR2, TM2D3, TP53BP2, ULK2, XPNPEP2, ZNRF4, ZP2

Gene set: CPC017 A549 24H-BRD-K62310379 (fluticasone propionate)-10.0
